# HEY1

Organism: Homo sapiens
Source: Harmonizome dataset LINCS L1000 CMAP CRISPR Knockout Consensus Signatures
Set type: gene perturbation
Association: gene-gene associations by differential expression of gene A following perturbation of gene B
Measurement: gene expression by L1000 assay

hes-related family bHLH transcription factor with YRPW motif 1. This gene encodes a nuclear protein belonging to the hairy and enhancer of split-related (HESR) family of basic helix-loop-helix (bHLH)-type transcriptional repressors. Expression of this gene is induced by the Notch and c-Jun signal transduction pathways. Two similar and redundant genes in mouse are required for embryonic cardiovascular development, and are also implicated in neurogenesis and somitogenesis. Alternative splicing results in multiple transcript variants. [provided by RefSeq, Jul 2008] (NCBI Entrez Gene Database, 23462)

Increased expression (249):
MDK LCN2 S100P CCL20 MMP7 PLK2 COPS7A GPR137B DIPK1A FXYD3 SLPI NUPR1 PLBD1 PRAME ROBO1 PDZD2 MLF1 SRPX TIMM22 AKAP12 SPON2 TSPAN4 HSPA2 NIBAN1 MAGEA3
CSRP3 CYP1B1 MLF2 NXN SERPINF1 APOD ALDH1A3 GRB7 CTSK OSR2 C1S HSPA1A ZNF91 ZFP36L1 PENK SPARCL1 RAMP1 PDGFRA TNFSF10 TSPO PTN CCL5 CALML5 KRT19 IER5
STAT5B CHRDL1 WASHC4 SNAI2 PIR ATOX1 C3 ATP6V1D STK10 APOBEC3B EGFL6 ZIC1 IFITM3 TMEM134 IL1B AMDHD2 HTRA1 TMEM158 RUNX3 GPNMB MGLL IFI27 ANXA4 APOBEC3G KRT5
SNAP25 CXCL8 AQP9 GABRP NSG1 CD59 C1R BBLN TRIB2 FTH1 SLC1A3 MFAP5 RAB9A CSRP2 CCL4 MT1X CCND2 AHR TPI1 BCHE FST INAVA GSDME PTGES CRISPLD2
FERMT2 ENC1 TGFB1I1 IFI44L COMT KLK5 ZMAT3 EMX2 PHLDA1 GSDMB SCGB2A2 CTSD KMO PLSCR3 MAFF MX2 SERPINB2 GPRC5B HOMER1 PHTF2 SYNM PCOLCE2 GALNT1 MLPH IFI44
PIP PLTP S100A9 QPRT EMP3 RGS2 LPAR6 KRT14 PPIC CRYAB GBA1LP MMP19 RORA RGL1 NBL1 MAGEA12 NUAK1 ELF3 BCL2A1 DEGS1 HOPX HMGA1 MXRA7 ASS1 CHST7
IGF2BP3 PLEKHA5 IL1RN TARP HPSE FJX1 NQO1 TAX1BP3 ERGIC2 SAT1 KRT7 LAMA2 PNMA1 USP18 PEG3 CD7 EYA2 MMP11 ALDH3B2 IFI35 DKK1 ACTN1 PI3 GPRC5A SECTM1
B4GALT5 DMD CRABP2 ATP9A PDHX KDELR3 RGS1 BAX TFPT KLK8 WDR45 WSB2 BIK LYPD1 LITAF TWF1 IGFBP1 PGAP3 XCL1 LGALS3 FKBP11 CD58 SLC25A11 ISG15 CCL15
HMGCS1 TNIK LTBR RRAGD ITGAM VEGFB IFI6 LGALS1 LTBP2 CNN1 TMEM268 YBX3 RCAN1 GAS1 AK4 ORAI3 RHOC MREG BMP4 TNFRSF25 KRT23 ACTA2 TNFSF9 ADAM9 HSPB1
CTDSPL PGAP6 SLC50A1 TULP3 ATF3 KLRB1 LY6E IRF7 EMP1 BRD4 IFITM2 ALDH1A2 ELK3 RHOF JUNB KYNU ACAP1 FDXR GNG5 EMILIN1 EPS8 MAPKBP1 ELF5 NMT2

Decreased expression (250):
XPO7, MAP7, SERPINA1, TXNDC9, AQP1, KHDRBS3, BEX1, APLP2, SLC27A2, TADA2A, IGFBP5, ID1, ACTB, PBX3, SLC30A1, FBP1, IMPA2, WDR7, CASP2, KBTBD11, SRSF1, ADM, PLA2G2A, GRK5, PRDX2,
STEAP3, RALB, CD200, HMGB3, HMGB1, CALCA, ZBTB18, RAPGEF5, ABAT, TFF3, CREB3L2, TAL1, NKX2-1, PAN2, COL4A3, MMP12, MAP3K5, UGT8, LMAN1, CDC20, MYB, SYNE3, ADAM28, RIDA, INSR,
CTSZ, ANP32A, CD1E, ELANE, RPRD1A, FZD5, ZDHHC6, LMO3, MMP1, PPP2R2A, TMSB15A, DTX4, CYP26A1, ADCY1, MPO, LYZ, HNRNPA3, FOCAD, AGPAT5, SIRT3, CA2, SCD5, RMND1, SNHG14, NDFIP1,
SNRNP200, TBL1XR1, RBBP8, ZNF532, CDA, AZU1, TMEM47, CYP27B1, PTPRE, DNASE1L3, PTGS2, RGS5, NOX1, SLC25A37, CD1A, EXOC5, CD1B, SC5D, CRHBP, MYO1D, LRP2, ACAA2, OPHN1, CYP2B6, DPYSL3,
PPP4R3A, HNRNPA1, TBX3, RHOB, CPB1, TXNL1, MTUS1, ESR1, COBLL1, ENTPD4, RNASE2, CYP1A2, ANPEP, NUDT21, RNASE3, EPHX2, NEK3, KRCC1, SLC39A14, EREG, TUBB2B, HSPA13, TFF1, CDH1, PRTN3,
TNC, CTSG, NAV2, ST6GAL1, TMCC2, SLC39A6, AGT, HERPUD1, PXDN, RAMP3, HNRNPD, HHEX, SNRPA, LMNB2, CPS1, PCLAF, ACADL, PAIP2B, KCNK5, LIPG, CCN2, GNA13, AFF1, TMBIM4, RUFY3,
TNKS, CALR, RET, SEL1L3, EFHD1, CLIC2, PCYOX1, KCNN2, PCK1, CEACAM5, STC1, DCPH1, HYOU1, ISL1, PON3, UNC13B, EZR, TTC39A, ATP10B, TAF9B, ABHD17B, UBA6, CHEK1, CANX, GSTA1,
SELENOP, PDZK1, DLAT, ADD2, NAT1, HNRNPH3, FLT3, TG, ETS1, SNX7, YWHAH, HNRNPU, SLC7A7, EML4, SH3YL1, INTS9, KIF11, KDM7A, OGT, NPY1R, GPA33, NECTIN3, SCAMP1, FCN3, NPY,
TSHR, MS4A3, MMP3, DHFR, DDIT3, REV1, OXA1L, LEPROTL1, XBP1, UBXN4, TUSC3, CBX5, PNN, TFDP1, MTARC1, ZC3H13, RAB25, CUX2, RTN4, SORD, CXCR4, CNTNAP2, MNDA, CCL14, B4GALT6,
GTF2I, TLE4, SRSF4, PSMD11, MLH1, LIN28A, GSTM1, CDCA4, MED14, ARMCX2, ELL2, CHN2, SLC75A1, FRS2, FGL2, BCLAF1, KMT2A, NDRG1, MTMR9, TGFBR2, SDC2, NAT2, PIGN, ENPP1, PLCB4

Link: https://ncbi.nlm.nih.gov/gene/23462
